# CPC019 VCAP 24H-BRD-K51556300-10.0

Organism: Homo sapiens
Source: Enrichr library LINCS L1000 Chem Pert
Set type: genes differentially expressed after treatment with a drug or compound
Resource: https://clue.io/

Up-regulated or higher (99):
- DNAJC6 (DnaJ heat shock protein family (Hsp40) member C6)
- ITIH3 (inter-alpha-trypsin inhibitor heavy chain 3)
- CGGBP1 (CGG triplet repeat binding protein 1)
- AKT1 (AKT serine/threonine kinase 1)
- ERG28 (ergosterol biosynthesis 28 homolog)
- CHRM5 (cholinergic receptor muscarinic 5)
- IQGAP1 (IQ motif containing GTPase activating protein 1)
- DEFB1 (defensin beta 1)
- ANXA2P2 (annexin A2 pseudogene 2)
- NPHS1 (NPHS1 adhesion molecule, nephrin)
- NPR2 (natriuretic peptide receptor 2)
- MEIS3P1 (Meis homeobox 3 pseudogene 1)
- SLC29A1 (solute carrier family 29 member 1 (Augustine blood group))
- PTGDR (prostaglandin D2 receptor)
- SLC38A6 (solute carrier family 38 member 6)
- ALG12 (ALG12 alpha-1,6-mannosyltransferase)
- ITGBL1 (integrin subunit beta like 1)
- PRY (PTPN13 like Y-linked)
- CCDC144A (coiled-coil domain containing 144A)
- RIMS2 (regulating synaptic membrane exocytosis 2)
- PPP2R5D (protein phosphatase 2 regulatory subunit B'delta)
- GRID2 (glutamate ionotropic receptor delta type subunit 2)
- SQLE (squalene epoxidase)
- CLCNKB (chloride voltage-gated channel Kb)
- IDH3A (isocitrate dehydrogenase (NAD(+)) 3 catalytic subunit alpha)
- EP300 (EP300 lysine acetyltransferase)
- NBR1 (NBR1 autophagy cargo receptor)
- ACBD3 (acyl-CoA binding domain containing 3)
- CDH10 (cadherin 10)
- RTN3 (reticulon 3)
- MTMR7 (myotubularin related protein 7)
- SPINK2 (serine peptidase inhibitor Kazal type 2)
- NPHS2 (NPHS2 stomatin family member, podocin)
- RBCK1 (RANBP2-type and C3HC4-type zinc finger containing 1)
- SLC30A3 (solute carrier family 30 member 3)
- ANXA2P1 (annexin A2 pseudogene 1)
- ARHGAP22 (Rho GTPase activating protein 22)
- ADH5 (alcohol dehydrogenase 5 (class III), chi polypeptide)
- WSB1 (WD repeat and SOCS box containing 1)
- PLS1 (plastin 1)
- GYS1 (glycogen synthase 1)
- AAGAB (alpha and gamma adaptin binding protein)
- AK2 (adenylate kinase 2)
- CAPRIN1 (cell cycle associated protein 1)
- NCR3 (natural cytotoxicity triggering receptor 3)
- CCR1 (C-C motif chemokine receptor 1)
- IL22RA1 (interleukin 22 receptor subunit alpha 1)
- SLC30A10 (solute carrier family 30 member 10)
- NRTN (neurturin)
- PRKCI (protein kinase C iota)
- MAP2K2 (mitogen-activated protein kinase kinase 2)
- APEH (acylaminoacyl-peptide hydrolase)
- JPT2 (Jupiter microtubule associated homolog 2)
- P2RY2 (purinergic receptor P2Y2)
- CCNA2 (cyclin A2)
- DUOX2 (dual oxidase 2)
- APIP (APAF1 interacting protein)
- GPER1 (G protein-coupled estrogen receptor 1)
- EPCAM (epithelial cell adhesion molecule)
- PTPRO (protein tyrosine phosphatase receptor type O)
- PODXL (podocalyxin like)
- PLSCR2 (phospholipid scramblase 2)
- BUB1 (BUB1 mitotic checkpoint serine/threonine kinase)
- DTNA (dystrobrevin alpha)
- TCF12 (transcription factor 12)
- KAT7 (lysine acetyltransferase 7)
- LEPR (leptin receptor)
- CDKN2D (cyclin dependent kinase inhibitor 2D)
- ASPN (asporin)
- ADRA2B (adrenoceptor alpha 2B)
- IL12A (interleukin 12A)
- WASHC3 (WASH complex subunit 3)
- RNASEH2A (ribonuclease H2 subunit A)
- DDR2 (discoidin domain receptor tyrosine kinase 2)
- ELL (elongation factor for RNA polymerase II)
- GNAT1 (G protein subunit alpha transducin 1)
- MVB12B (multivesicular body subunit 12B)
- CASKIN2 (CASK interacting protein 2)
- APOE (apolipoprotein E)
- P2RY14 (purinergic receptor P2Y14)
- NRSN2 (neurensin 2)
- COCH (cochlin)
- CACNA1I (calcium voltage-gated channel subunit alpha1 I)
- FGA (fibrinogen alpha chain)
- SNCA (synuclein alpha)
- SNHG20 (small nucleolar RNA host gene 20)
- PTK2B (protein tyrosine kinase 2 beta)
- PPP2R5B (protein phosphatase 2 regulatory subunit B'beta)
- ETF1 (eukaryotic translation termination factor 1)
- HAVCR1 (hepatitis A virus cellular receptor 1)
- INHBE (inhibin subunit beta E)
- AHCYL2 (adenosylhomocysteinase like 2)
- ATP11B (ATPase phospholipid transporting 11B (putative))
- BMP1 (bone morphogenetic protein 1)
- DOCK6 (dedicator of cytokinesis 6)
- DPF2 (double PHD fingers 2)
- ESR1 (estrogen receptor 1)
- RFX1 (regulatory factor X1)
- AASS (aminoadipate-semialdehyde synthase)

Down-regulated or lower (67):
HLA-DRA, HMBS, EIF4EBP1, DNAJC9, AKR1C1, SMNDC1, CR2, EML3, CNOT4, ATXN2L, CPNE3, SRC, FKBP4, ZNF91, EXTL1, CYB561D2, TGFBR2, ZNF862, ACOX1, HMG20B, HFE, CCNB2, ANKRD36BP2, BRCA2, HS3ST3A1,
TPD52L2, CNPY2, CDKN1A, ATP8B4, CAPRIN2, CTNND1, APOC4, BSPRY, APOE, CENPC, CREBL2, ZSCAN16, CYP1A1, ASIC1, CYP2C9, CMA1, UBE3B, ASH1L, AMD1, APBA2, EFCAB14, CRLF1, EED, ARL1, TIMM17B,
ATP2B2, ASGR2, CHI3L1, COBLL1, CDK2, CASP3, CASP7, PLXND1, ADGRE3, C19orf53, CMPK1, GUCY1A2, RAB27A, ADAMTS6, NPC1, ADAM5, ABCF3
